CRCGN015_MCF10A.TP53.M_24H:E04
Homo sapiens, Harmonizome dataset Carcinogenome Chemical Perturbation Carcinogenicity Signatures

tricresyl phosphate 100.97 um perturbation at 24 h in MCF10A.TP53.M (Carcinogenome)

Set type: small molecule perturbation
Association: gene-small molecule perturbation associations by differential expression of gene following small molecule perturbation
Measurement: gene expression by L1000 assay

Increased expression (21):
- SPAG4 (sperm associated antigen 4)
- DYRK3 (dual specificity tyrosine phosphorylation regulated kinase 3)
- STK10 (serine/threonine kinase 10)
- UBQLN2 (ubiquilin 2)
- SLC1A4 (solute carrier family 1 member 4)
- TOMM34 (translocase of outer mitochondrial membrane 34)
- MLLT11 (MLLT11 transcription factor 7 cofactor)
- CCL2 (C-C motif chemokine ligand 2)
- CNRIP1 (cannabinoid receptor interacting protein 1)
- BAMBI (BMP and activin membrane bound inhibitor)
- PARP1 (poly(ADP-ribose) polymerase 1)
- HBB (hemoglobin subunit beta)
- LARS1 (leucyl-tRNA synthetase 1)
- HSD17B11 (hydroxysteroid 17-beta dehydrogenase 11)
- CTTN (cortactin)
- BZW2 (basic leucine zipper and W2 domains 2)
- HBA1 (hemoglobin subunit alpha 1)
- SLC26A2 (solute carrier family 26 member 2)
- DDX10 (DEAD-box helicase 10)
- RFX5 (regulatory factor X5)
- TRPV2 (transient receptor potential cation channel subfamily V member 2)

Decreased expression (24):
KLHDC2, CORO1A, PPP2R5E, MRPS2, OXA1L, ENOPH1, HACD3, ISOC1, CHIC2, CD320, HMG20B, CIAPIN1, PFN1, NRIP1, DCK, GMPR2, TCEA2, PIH1D1, PAEP, PPP1R26, APEX1, ENDOG, RBMY1J, INPP5E
